# A-Vietnam-1203_CIP048_RG3-2004(H5N1)PB1-F2del_1day-MOI-10^4_None_GSE44441

Organism: Homo sapiens
Source: Harmonizome dataset GEO Signatures of Differentially Expressed Genes for Viral Infections
Set type: virus perturbation
Association: gene-virus associations by differential expression of gene following viral infection
Measurement: gene expression by microarray

Increased expression (299):
BAAT, TMEM132B, SCOC, ZNFX1, PNMA2, NKX2-3, SENP5, AMPD3, PCDH10, MEI1, QSOX1, CNTN2, GADD45G, TTC23L, ASB17, FLNC, ARR3, GJB4, ZPLD1, GNG3, OR4D10, WNT8A, FAM170A, SORCS1, HPCAL1,
FPR2, GSDMA, PIP5KL1, ZIC3, GPR15, CPS1, ONECUT2, HSD17B2, SPRY3, TMEM86B, SAXO5, MORC1, EHD1, MAP3K21, KIR3DL3, VSIG8, TECTA, NUP210L, OPN1LW, MMP1, HAPLN1, CALB1, OR52E4, SPATA46, OR5AR1,
KRT36, LCN8, HTR7, LHX3, TEX55, GRM2, EREG, OCA2, TAAR1, TMEM132E, TSPAN11, MCPH1, ENPP7, CTRC, PTH2R, ZDBF2, MAPK8IP1, TEX13B, IL1RAP, RPE, IFITM3, OR2A25, LIPM, LYPD1, UFSP2,
TDRD7, OR51D1, TRAPPC3, ONECUT1, TMPRSS11D, STOML3, AMBP, GNRHR, PSMD13, FNDC8, AHSA1, GPR62, SLC26A8, CIMIP7, HSD11B2, LOC101929327, FUT2, LAPTM4A, TTK, GPR75, SLC16A5, CER1, CDC123, INTS15, TBC1D22A,
SARM1, SCTR, ADGRA3, CEND1, PLAC1, ZC3HAV1, NUMBL, CARTPT, ST18, CATSPERQ, APOL2, TPST2, MCM4, NEU4, AIPL1, LARP1, ALDH2, TMCO2, MON1B, CEP128, PLB1, KRTAP3-3, KIF11, GZMK, PIWIL2,
SLC4A11, CPNE9, FIGLA, EPX, OLFM4, SCN8A, WIPF1, POMT1, ACOT12, C8orf58, ADAM12, ITGB1, IQCJ, COL5A3, SIX2, ROBO2, SYT12, RIN3, TGFBI, MARCHF2, RIOK3, JAKMIP3, CASKIN2, SLC18A3, KCTD12,
TMEM37, SATB2, HEMGN, STMN4, CATSPER4, STRAP, PHKA2, DIP2A, CIAO2A, GLRA3, TECTB, OR6C3, IGHMBP2, CAMKV, CLIC1, OR7D4, RHOA, TICRR, OR10A3, KRT28, SLC16A14, POGLUT3, HSPA8, MRPL52, CTTN,
HSPA12B, TMEM229A, MAML3, OR5K4, TNFSF11, NPTX2, GPR45, ELANE, BAALC, SRSF9, DENND2D, RFX6, RBP2, NPC1L1, HTR2A, ZC4H2, TRPA1, ELAVL4, ASB4, SYNGR4, CRABP2, CCDC102A, TBX15, TRIML1, DLL3,
RBP3, IL17B, GTF2F1, OSBPL9, OR4D1, RIGI, ST3GAL1, RAPGEF5, LOC102723903, ASTE1, LIM2, NOL4, ZNRF1, ANKLE1, VEGFC, UBE2G2, CD80, LHFPL5, GRID2IP, SLC12A3, TAF7L, TIMELESS, ST8SIA3, TRARG1, SBNO2,
RUNX2, SMARCD2, TKTL2, HEBP1, GBGT1, NAP1L2, ADAR, CPA5, OR51A7, ADAM29, ATP12A, OAZ3, OR4L1, OR10AG1, KDSR, TSPAN9, ASB18, MAS1, NSMCE1, ADGRA2, TRIM17, SLC26A7, VSX1, TUT7, CD40LG,
FOXD1, PLBD2, HAPLN4, PTK2, TLX1, TNIP3, NRAS, RRAGA, CATSPER3, BEAN1, CRX, MINAR1, ZWILCH, OR2D2, TMEM207, CFLAR, ACTL9, OR5AK2, SH2D5, IARS1, FAM149B1, PARP9, SCN9A, OLFML2A, IL17D,
MYH13, LSM3, TBXT, ARPC1B, CCDC182, GSC, IL9, PTHLH, OPN1SW, NTS, PPP4R1, CALML5, UGT8, MRRF, KCTD15, PRR15L, NOX3, BCAS2, MOB1A, HSD3B1, INF2, PARD3, MRPL3, EFNA2

Decreased expression (300):
TBX18, RCCD1, PLA2G2E, MAB21L1, PCDH8, GRIN3A, CDH10, DIXDC1, SP8, FGF22, SLCO5A1, WAC, NHSL1, COLQ, KERA, ADGRG4, CC2D1B, RASGEF1C, CPA6, TRPM3, HOXB1, CELSR1, C5orf52, HSPB3, NR3C2,
ADGRB3, KIAA1217, LRP1B, TBX10, ANKRD7, TACR3, DOCK7, TMEM163, REG1B, DDT, CCDC15, NME8, LINGO2, SULT2A1, GPR37, GALNTL6, UGT2B17, NELL1, MYH1, COX6A2, SRPK2, PKD2L2, HYLS1, DNAAF4, CRB2,
COL19A1, CDA, ASB15, ENPP3, ENAM, TENT5D, ANKRD6, MIA2, RS1, MPZL2, TCEAL7, SLC26A1, LRRC39, XKRX, KCNJ14, UBE2U, PGM2L1, USP8, C6orf15, FSCN2, SH3GL2, FYCO1, ATXN7, LRRC71, PCYT1B,
ZNF407, FCRL6, WDR48, LRRN1, BHMT2, PTGDR, CPNE4, DNAI4, OR8H2, B4GALNT3, GABRA2, DDO, MRPL17, KIF2B, C14orf39, FAM161A, GML, SLC22A3, GPT, EIF3A, CYP2S1, ADAMTS19, PLIN3, SEMA4F, SCGN,
FSD2, KCNH5, ZSCAN5B, RPE65, DGKI, F2RL1, HSBP1L1, CDKN2A, CFAP54, LRIT2, CAPN9, DYNLRB2, GPRIN3, RASD2, RASSF10, ZNF12, GET1, SLC38A11, PPP1R36, ZFPM2, HOXA11, FKBP6, CEACAM18, IRGQ, UNC5B,
EMB, PDSS2, PIP, TTN, NSA2, ELAVL2, SLC67A1, ZBTB49, PPP1R9A, RPP25, OR6F1, PBX1, LRPPRC, LRRC1, MYO10, SLC25A5, RPS7, SFMBT2, OR10J5, SERPINB3, PFN3, IRS1, IREB2, DNAI7, TM7SF3,
NGF, TSPYL4, MYO6, GPC5, AMTN, IFT80, ZNF423, KRT23, MNX1, IBSP, SACK1B, KCNJ5, HELZ, WFIKKN2, TSHR, WDR17, C9orf50, NOS1, RNASE4, SESN3, TMPRSS11F, MAPK8, CACNA1S, MAT2B, SC5D,
PPM1B, ASZ1, CNGA1, VAX2, SLC7A13, TNKS2, ACSL5, FBXO24, XPO7, GLT6D1, UMOD, PCNX2, ZNF541, CHRNG, IFT56, VPS36, CUZD1, NSRP1, FGF7, CNTD1, CAP2, DCXR, CCDC175, ANAPC1, NPC1,
PCSK1, KHDRBS1, CCDC3, KLF5, C19orf18, APPL2, PCBD2, ENTPD5, GPATCH8, PTX4, SMOC2, MAP3K9, NDUFA9, LRRIQ3, DSTYK, DCX, ARHGEF12, SYNPO2, ZYG11A, RBM26, CABCOCO1, SAP130, WNK2, NME4, PDE4DIP,
RYR2, OR4K5, CLDN8, RBIS, PCDHA4, STPG3, DYNC1I1, ARHGEF10, ARHGAP40, IL21, CABP2, CMBL, SYT7, POU2F1, PRSS46P, CFAP126, LACTB, TAS2R1, SLC9A7, DYRK4, PRPH2, CHSY1, TMT1B, ASB12, CYB5R4,
MLLT6, PRKAA2, RPL7, MYB, OR12D3, GCNT1, TACC2, UGT1A1, ELAPOR1, CSRNP3, FAM50B, STAR, HOXD10, DPY19L3, NDUFB5, ASPH, ABCC2, PAQR5, MAGEA11, CPEB1, HS3ST2, SH2D4A, CFAP276, GHR, RIMKLA,
SERPINB4, XPR1, EXOC6, CABS1, PLA2G4E, MACC1, NFATC3, FGF9, OR4A5, CFAP96, GDNF, ZSWIM4, TP53BP2, INTS6L, CDHR3, PRR22, SERPINB7, MEGF10, FRMD7, IGFBP5, MFN1, GREM2, TMEM97, MAN1A1, EDDM3B

Study: GSE44441
Link: http://www.ncbi.nlm.nih.gov/geo/query/acc.cgi?acc=GSE44441
